# Perturb_729_KD_ADAR_SRP293637

Organism: Homo sapiens
Source: Harmonizome dataset PerturbAtlas Signatures of Differentially Expressed Genes for Gene Perturbations
Set type: gene perturbation
Association: gene-gene perturbation associations by differential expression of gene A following perturbation of gene B
Measurement: gene expression by RNA-seq

KD perturbation targeting ADAR in acute myeloid leukemia cell THP-1 cell line (Study accession: SRP293637) (PerturbAtlas)

Increased expression (100):
TKTL1, COL6A5, ADGRV1, TXNIP, PCLO, COL15A1, MUC19, TNFAIP3, N4BP2, MEF2C, TNFRSF9, MYO18B, SLC26A1, TTC28, RYR2, SLC38A10, APH1B, GMPPA, CELF2, COLGALT2, MGAT5, POTEE, PPM1E, IQSEC2, MRC2,
CPEB1, NEDD4, RNF213, HIP1, ESYT1, NFKBIZ, BCAS3, ZFHX3, PIM2, NECAP2, ATXN3L, LRRC56, RELN, SNX19, SH3TC1, CEMIP2, POU2F2, ERN1, RETSAT, CFAP70, SZT2, TRIM69, MESD, SSR1, TLR8,
ARHGAP6, NTAQ1, AFDN, ZDHHC9, ANKRD31, NCOA1, PTPRH, CD80, SCMH1, IL10RA, AMOTL1, CCDC97, NEBL, SEC61A1, CFAP161, CCDC154, PHYKPL, EDEM1, SEL1L, MUC4, CFLAR, EPAS1, GAB2, SOX5, PTPN9,
FNDC3B, GCNT2, ESRRB, CBL, UBXN2B, SHMT2, GGCX, NEMP2, ZNF780B, RBCK1, UGGT2, COL6A3, ANKRD24, NFATC3, CPZ, GALC, ARSG, COL9A2, NIBAN1, PHOX2A, HPD, FHAD1, SMAD3, NCOA3, VSIR

Decreased expression (100):
- ADAR (adenosine deaminase RNA specific)
- ALDOC (aldolase, fructose-bisphosphate C)
- HMGCS1 (3-hydroxy-3-methylglutaryl-CoA synthase 1)
- BNIP3 (BCL2 interacting protein 3)
- TDG (thymine DNA glycosylase)
- ABHD5 (abhydrolase domain containing 5, lysophosphatidic acid acyltransferase)
- KLHL15 (kelch like family member 15)
- POFUT4 (protein O-fucosyltransferase 4)
- HSPA1A (heat shock protein family A (Hsp70) member 1A)
- SLC30A1 (solute carrier family 30 member 1)
- CYP26A1 (cytochrome P450 family 26 subfamily A member 1)
- ZBTB43 (zinc finger and BTB domain containing 43)
- PGK1 (phosphoglycerate kinase 1)
- FEM1C (fem-1 homolog C)
- MSMO1 (methylsterol monooxygenase 1)
- DNAJB1 (DnaJ heat shock protein family (Hsp40) member B1)
- SLFN14 (schlafen family member 14)
- INSIG1 (insulin induced gene 1)
- KDM3A (lysine demethylase 3A)
- YOD1 (YOD1 deubiquitinase)
- MME (membrane metalloendopeptidase)
- NCOA4 (nuclear receptor coactivator 4)
- SMCR8 (SMCR8-C9orf72 complex subunit)
- KLHL28 (kelch like family member 28)
- CPOX (coproporphyrinogen oxidase)
- PGAM1 (phosphoglycerate mutase 1)
- SRSF3 (serine and arginine rich splicing factor 3)
- ENO2 (enolase 2)
- TMC8 (transmembrane channel like 8)
- TPI1 (triosephosphate isomerase 1)
- HMGB2 (high mobility group box 2)
- OAT (ornithine aminotransferase)
- ALDOA (aldolase, fructose-bisphosphate A)
- FDFT1 (farnesyl-diphosphate farnesyltransferase 1)
- HSPA1B (heat shock protein family A (Hsp70) member 1B)
- CWC22 (CWC22 spliceosome associated protein)
- BCLAF1 (BCL2 associated transcription factor 1)
- MORF4L2 (mortality factor 4 like 2)
- BUB1 (BUB1 mitotic checkpoint serine/threonine kinase)
- SQLE (squalene epoxidase)
- ABCC3 (ATP binding cassette subfamily C member 3)
- H2BC9 (H2B clustered histone 9)
- INSL3 (insulin like 3)
- HEMGN (hemogen)
- PTGS1 (prostaglandin-endoperoxide synthase 1)
- DNAJA1 (DnaJ heat shock protein family (Hsp40) member A1)
- LGMN (legumain)
- FSD1 (fibronectin type III and SPRY domain containing 1)
- ANKRD50 (ankyrin repeat domain 50)
- P4HA1 (prolyl 4-hydroxylase subunit alpha 1)
- HILPDA (hypoxia inducible lipid droplet associated)
- MAGEA3 (MAGE family member A3)
- APLNR (apelin receptor)
- TMEM135 (transmembrane protein 135)
- CDKN1C (cyclin dependent kinase inhibitor 1C)
- LDHA (lactate dehydrogenase A)
- RNF168 (ring finger protein 168)
- FZD4 (frizzled class receptor 4)
- SACK1D (scaffolding CK1 anchoring protein D)
- PFKFB4 (6-phosphofructo-2-kinase/fructose-2,6-biphosphatase 4)
- NOAZFP (nucleolar atypical zinc finger)
- MRGBP (MRG domain binding protein)
- NEK2 (NIMA related kinase 2)
- RARS1 (arginyl-tRNA synthetase 1)
- SRSF4 (serine and arginine rich splicing factor 4)
- C5orf15 (chromosome 5 open reading frame 15)
- CRYM (crystallin mu)
- YTHDC1 (YTH N6-methyladenosine RNA binding protein C1)
- YJU2 (YJU2 splicing factor homolog)
- CALR (calreticulin)
- LFNG (LFNG O-fucosylpeptide 3-beta-N-acetylglucosaminyltransferase)
- NDUFS5 (NADH:ubiquinone oxidoreductase subunit S5)
- PPIH (peptidylprolyl isomerase H)
- PACSIN1 (protein kinase C and casein kinase substrate in neurons 1)
- HSPA8 (heat shock protein family A (Hsp70) member 8)
- ATP6V1E1 (ATPase H+ transporting V1 subunit E1)
- SOCS6 (suppressor of cytokine signaling 6)
- ZBTB5 (zinc finger and BTB domain containing 5)
- DRG1 (developmentally regulated GTP binding protein 1)
- CCSAP (centriole, cilia and spindle associated protein)
- PRDX1 (peroxiredoxin 1)
- PCK1 (phosphoenolpyruvate carboxykinase 1)
- H3C1 (H3 clustered histone 1)
- DNAJB4 (DnaJ heat shock protein family (Hsp40) member B4)
- RNASE1 (ribonuclease A family member 1, pancreatic)
- SLC6A8 (solute carrier family 6 member 8)
- GPKOW (G-patch domain and KOW motifs)
- ZBTB10 (zinc finger and BTB domain containing 10)
- MAGED2 (MAGE family member D2)
- H2AC8 (H2A clustered histone 8)
- VRK1 (VRK serine/threonine kinase 1)
- SLU7 (spliceosome associated SLU7)
- PTTG1 (PTTG1 regulator of sister chromatid separation, securin)
- PPP2R5C (protein phosphatase 2 regulatory subunit B'gamma)
- CRYAB (crystallin alpha B)
- HBP1 (HMG-box transcription factor 1)
- TXNDC16 (thioredoxin domain containing 16)
- CNOT8 (CCR4-NOT transcription complex subunit 8)
- NIPSNAP1 (nipsnap homolog 1)
- TBC1D23 (TBC1 domain family member 23)
